S-Adenosyl-L-methionine (disulfate tosylate)_Panc 03.27
Homo sapiens, Harmonizome dataset Tahoe Therapeutics Tahoe 100M Perturbation Atlas

S-Adenosyl-L-methionine (disulfate tosylate) perturbation in Panc 03.27 cell line (Tahoe Therapeutics)

Set type: drug perturbation
Association: gene-drug perturbation associations by differential expression of gene following drug perturbation
Measurement: gene expression by RNA-seq

Increased expression (100):
- LAMB3 (laminin subunit beta 3)
- TPT1 (tumor protein, translationally-controlled 1)
- CANX (calnexin)
- HSP90B1 (heat shock protein 90 beta family member 1)
- AHNAK (AHNAK nucleoprotein)
- TRIO (trio Rho guanine nucleotide exchange factor)
- OGA (O-GlcNAcase)
- DDX5 (DEAD-box helicase 5)
- RUNX1 (RUNX family transcription factor 1)
- ACTG1 (actin gamma 1)
- TM4SF1 (transmembrane 4 L six family member 1)
- EEF1A1 (eukaryotic translation elongation factor 1 alpha 1)
- HNRNPH1 (heterogeneous nuclear ribonucleoprotein H1)
- SMAD3 (SMAD family member 3)
- TMSB4X (thymosin beta 4 X-linked)
- KDM3A (lysine demethylase 3A)
- RBM39 (RNA binding motif protein 39)
- PLAUR (plasminogen activator, urokinase receptor)
- EPS8 (EGFR pathway substrate 8, signaling adaptor)
- NPEPPS (aminopeptidase puromycin sensitive)
- WSB1 (WD repeat and SOCS box containing 1)
- SMURF2 (SMAD specific E3 ubiquitin protein ligase 2)
- MICAL3 (microtubule associated monooxygenase, calponin and LIM domain containing 3)
- SQSTM1 (sequestosome 1)
- NAV2 (neuron navigator 2)
- MARCHF6 (membrane associated ring-CH-type finger 6)
- CALM2 (calmodulin 2)
- DSCAM (DS cell adhesion molecule)
- AFDN (afadin, adherens junction formation factor)
- HSPA5 (heat shock protein family A (Hsp70) member 5)
- LAMC2 (laminin subunit gamma 2)
- FUS (FUS DNA/RNA binding protein)
- H1-0 (H1.0 linker histone)
- CD2AP (CD2 associated protein)
- RPS21 (ribosomal protein S21)
- FRMD5 (FERM domain containing 5)
- HNRNPA2B1 (heterogeneous nuclear ribonucleoprotein A2/B1)
- RAD21 (RAD21 cohesin complex component)
- RRBP1 (ribosome binding protein 1)
- FLNA (filamin A)
- XPO1 (exportin 1)
- CALU (calumenin)
- GFPT1 (glutamine--fructose-6-phosphate transaminase 1)
- UBR5 (ubiquitin protein ligase E3 component n-recognin 5)
- TJP1 (tight junction protein 1)
- FGD4 (FYVE, RhoGEF and PH domain containing 4)
- MGAT5 (alpha-1,6-mannosylglycoprotein 6-beta-N-acetylglucosaminyltransferase)
- FMNL2 (formin like 2)
- ANKRD33B (ankyrin repeat domain 33B)
- ZBTB38 (zinc finger and BTB domain containing 38)
- KLF6 (KLF transcription factor 6)
- PPP6R3 (protein phosphatase 6 regulatory subunit 3)
- ADAMTS9 (ADAM metallopeptidase with thrombospondin type 1 motif 9)
- DSG2 (desmoglein 2)
- CLTC (clathrin heavy chain)
- SHB (SH2 domain containing adaptor protein B)
- EZR (ezrin)
- ARHGEF28 (Rho guanine nucleotide exchange factor 28)
- CALR (calreticulin)
- LUC7L3 (LUC7 like 3 pre-mRNA splicing factor)
- MYO5B (myosin VB)
- SDC4 (syndecan 4)
- TRA2B (transformer 2 beta homolog)
- CTNND1 (catenin delta 1)
- BACE2 (beta-secretase 2)
- EMP1 (epithelial membrane protein 1)
- CEP95 (centrosomal protein 95)
- RBM25 (RNA binding motif protein 25)
- ACTN4 (actinin alpha 4)
- SPTBN1 (spectrin beta, non-erythrocytic 1)
- MYO6 (myosin VI)
- OSBPL3 (oxysterol binding protein like 3)
- ELOVL5 (ELOVL fatty acid elongase 5)
- AFF4 (ALF transcription elongation factor 4)
- RAB1A (RAB1A, member RAS oncogene family)
- RPS24 (ribosomal protein S24)
- ELF2 (E74 like ETS transcription factor 2)
- KPNB1 (karyopherin subunit beta 1)
- NAMPT (nicotinamide phosphoribosyltransferase)
- ANKRD11 (ankyrin repeat domain 11)
- ERC2 (ELKS/RAB6-interacting/CAST family member 2)
- COPA (coat protein complex I subunit alpha)
- ERRFI1 (ERBB receptor feedback inhibitor 1)
- ASAP2 (ArfGAP with SH3 domain, ankyrin repeat and PH domain 2)
- MED13 (mediator complex subunit 13)
- HDLBP (high density lipoprotein binding protein)
- CHD4 (chromodomain helicase DNA binding protein 4)
- DCBLD2 (discoidin, CUB and LCCL domain containing 2)
- PAN3 (poly(A) specific ribonuclease subunit PAN3)
- MAL2 (mal, T cell differentiation protein 2)
- SPAG9 (sperm associated antigen 9)
- GRAMD2B (GRAM domain containing 2B)
- HELZ (helicase with zinc finger)
- CLINT1 (clathrin interactor 1)
- SMG1 (SMG1 nonsense mediated mRNA decay associated PI3K related kinase)
- YBX3 (Y-box binding protein 3)
- NEDD4L (NEDD4 like E3 ubiquitin protein ligase)
- TM9SF3 (transmembrane 9 superfamily member 3)
- TRA2A (transformer 2 alpha homolog)
- RABGEF1 (RAB guanine nucleotide exchange factor 1)

Decreased expression (100):
MUC16, FTH1, RPS3, INTS6, MUC4, POTEF, RACK1, GAPDH, HMGA1, GPRC5A, MAML2, B2M, PLSCR1, C3, TAPBP, RPS12, EGFR, RPL23, TGM2, ZBTB20, LDHA, CASK, LOC112694756, RPL31, SYT14,
RAD51B, RPS6, ZSWIM6, VEGFA, PARP14, PDLIM5, IGFBP3, RPS17, ZFP36L1, HLA-A, IFI44, PKM, IFI44L, IFITM1, RPS27, FTL, INPP4B, MX1, DAPK1, MAP3K13, RPL37A, N4BP2L2, IFIT2, RPS19, FHIT,
DDX60L, GOLGB1, IFIT3, PPDPF, MBNL1, CLDN4, PARP9, DDX60, HSP90AB1, OSMR, IFITM3, RPL28, SAMD12, HDAC9, ANXA2, ITGB6, FOS, TPI1, TACSTD2, IFI27, EPSTI1, RPL37, AKAP9, DPYD, LOC102724023,
TIMP2, EFNA5, RPL36, DTX3L, VMP1, RPL10A, JUP, EIF1, MYO1E, RPL30, TMSB10, SERPINA1, RPL18, EXOC4, PCDH1, RSAD2, HSP90AA1, HLA-B, SULF2, HDGF, RCOR1, MEF2A, ADAM10, LMO7, KYNU
